Organism: Homo sapiens
Source: Enrichr library LINCS L1000 Chem Pert
Set type: genes differentially expressed after treatment with a drug or compound
Resource: https://clue.io/

Up-regulated or higher (80):
ABCC3, ABHD4, ABLIM1, ACSL5, ADM, AKR1B10, AKR1C1, AKR1C2, AKR1C3, ALDH1A1, ALDH2, ALDH3A1, ALDH3A2, ANXA4, AOC1, ASAH1, BACE2, BDH1, CBS, CCN2, CD9, CHPT1, COL18A1, CST1, CTSZ,
CXCL14, CYP4F11, CYTH1, DPP4, EPHX1, ERBB3, FAH, FBLN5, FBN2, FST, GCLC, GPX2, GPX3, HGD, HSD17B11, ID1, IDO1, IFI27, IFIT1, KRT6B, KYNU, LCN2, MAP7, MGAT4B, MSX1,
NOS3, NQO1, OAS1, PAWR, PCK2, PRSS8, RAP1GAP, RBP4, RGCC, RHOB, SCNN1A, SLC47A1, SLC67A1, SLC7A11, SPP1, SQSTM1, SRC, SULT1A1, TALDO1, TIMP3, TKT, TM4SF1, TP53I3, TSKU, TSPAN4,
TXNRD1, VAT1, VDAC1, VNN1, ZFAND5

Down-regulated or lower (37):
SQLE, CXCL8, VCAM1, COL1A1, SCUBE2, PKIA, DIRAS3, FEZ1, PRKCH, IGFBP5, S100A4, SLC12A2, COL3A1, PRC1, H1-2, PTGER4, NR2F2, SAP30, MCAM, RACGAP1, FDFT1, FABP7, COL1A2, IDI1, CCND2,
SERPINA3, FEN1, MKI67, ATAD2, MGP, MELK, PCNA, SHCBP1, NPY1R, RRM2, DMD, TNC

Set: LJP005 HEPG2 24H-linsitinib-10
